Organism: Homo sapiens
Source: Enrichr library LINCS L1000 Chem Pert Consensus Sigs
Set type: genes differentially expressed after treatment with a drug or compound
Resource: https://maayanlab.cloud/sigcom-lincs/#/Download

Up-regulated or higher (243):
EIF4G1 SNCA PLLP FOCAD KYAT3 SPARCL1 TP63 PHLDA2 ZNF160 YME1L1 WASF3 TIMM9 FGFR3 PIP4K2A TBL1X INAVA EIF5 CCL4 BCL7B PITPNM1 ABCB1 UBE2V2 ABCC3 JUP HAUS2
GSTT1 LGR5 SRSF6 PPP2R5E HDGFL3 FOXO1 SOX2 MAPK1 NR1H3 ATP8B1 KDELR3 CASP2 CAMP EML3 SSR3 NR4A2 PDGFC TMEM135 ACSL1 PRKDC SELENOP SEH1L PERP CCN3 RBM3
CLEC7A FKBP11 TARBP1 GRB14 ADGRE5 TACSTD2 PBX1 HEPH ADAT1 PIN1 ETV1 GAREM1 LYRM4 CRISPLD2 RGCC KRT18 ABAT PLP1 NDN GNG12 ELP1 AHNAK PAPSS2 HSPG2 PBXIP1
GPX3 CTSO SREBF1 FXYD6 SPATA20 EIF4G3 APPL2 SLIT2 PTCH1 PLEKHB1 TMSB15A DHRS2 NAMPT PRR11 SFN ACP6 PLA2G2A ABCC4 DST WT1 MAP2K7 CYP11A1 FBXW12 MRC2 USP18
RHOF CCND2 TGFBR2 NOTCH2NLA SFTPA2 SNTB1 KRT19 TLR4 PLP2 FAT1 WLS TMEM165 PGD CDKN1C IPO5 SST THOC2 FTH1 GMPR LMO3 DLK1 S100A11 GTF2H3 MBNL2 SPRY2
IL27RA DNM1 FGF9 ARFGAP3 HDAC4 RALA ZBTB16 COL4A3 SLC25A14 RAB38 SLC50A1 NBPF10 GCLC CAP2 HMG20B ZNF277 TIMM22 IFRD2 SLC7A1 TRIM44 CCDC86 TJP2 ARG2 CXCL8 CDK2AP2
ADAM9 FDX1 PRKCZ TAX1BP3 RBM4 CXCL13 ZCCHC24 PRKD1 PHKG2 NPTX2 NFATC3 ZHX2 KRT8 CTNND1 TGFB3 EGR2 INPP4B LACTB2 FZD2 C2CD2 SHMT2 RYR1 MRTO4 PAX8 SCD
CD83 TPBG SYNGR3 ZNF721 ITGA6 EPCAM METRN DCBLD2 ME1 RGS16 NFKB2 B9D1 ARFGEF1 MBP NXN UCP2 RAD23A CHST2 CAPN3 PTGER4 TNIK GOLM1 NPIPB3 TSPYL5 RCN1
EGR3 MAPKAPK5 MAFF FBN2 GZMM MET DCHS1 CLDN1 C5AR1 FNDC3A RRAGD TACC1 WWC3 PCSK1N C7 BHLHE41 FAS RFX5 ASPH PDGFRA UCHL1 SPON1 SAMD4A HOPX DKK3
LITAF ISYNA1 WSB1 ATP6V1D FAM111A ST6GALNAC2 TFF3 TFAP2C EPS15 CHRDL1 ESYT1 EMID1 ANXA3 SERPINH1 ALDH1A2 PEG3 HTR2B GSDMB

Down-regulated or lower (243):
ACAT1, ACSL4, ADAMTS1, ADD3, ADM, AFTPH, AK4, ALDH2, ALOX5AP, ANKMY2, AQP3, ARL4C, ASNSD1, ATP6AP1, BACE2, BMP4, BPGM, BRD8, BTK, CA12, CADM1, CARMIL1, CCN5, CCNB2, CCP110,
CCR2, CD53, CD93, CDC123, CDKN1A, CDKN2C, CEP170, CFB, CLTB, CNOT8, CNPY3, COX5B, COX6B1, CPB1, CPNE1, CSRP2, CSTA, CX3CL1, CXCL12, CXCL5, CYBA, DCLK1, DEPP1, DHRS9, DKK1,
DLC1, DNAJC12, DNM1L, DNTT, DPEP1, DPYSL2, DSTN, DUSP3, DYRK3, EAF2, ELK3, ELN, ENOPH1, EOGT, ERLIN1, FABP7, FCGBP, FN1, FUCA1, FXYD5, GABRP, GATA6, GATM, GINS2, GLIPR1,
GM2A, GNA15, GPRC5A, GREM1, GSTO1, GSTP1, HAND1, HAPLN1, HBD, HDAC9, HILPDA, HLA-DMA, HLA-DPA1, HLA-DPB1, HLA-DRA, HMGCS1, HMMR, HPRT1, ICAM2, ID3, IDH2, IFI30, IGLL1, INHBA, INSM1,
ITGA7, ITGAE, ITGB2, ITPRID2, JCHAIN, KLK10, KLK7, KMO, KRT14, KRT81, KYNU, LANCL1, LAP3, LAT2, LCP1, LEPR, LMO2, LRIF1, LTF, LY86, LYPLA1, LYZ, MAB21L1, MANSC1, MAP4K4,
MARCKS, MCAM, MFSD1, MMP7, MMP9, MSN, MT1E, MT1G, MT1HL1, MTF2, MTUS1, MYD88, MYO1B, NARF, NCF4, NCK1, NDUFB8, NFIB, NGRN, NNMT, NPRL2, NR3C1, NSDHL, NUDT1, OAZ1,
OLFM4, PADI2, PAPSS1, PARP6, PCLAF, PCNA, PCOLCE2, PCTP, PEX11A, PGAM1, PGC, PHKA1, PLAC8, PLIN3, PLK1, PLK2, PLPPR4, PMP22, PODXL, POLG2, POLR2I, PPP1R3C, PRC1, PRODH2, PSCA,
PSIP1, PSMA6, PSMB8, PTBP2, PTTG1IP, QSOX1, RAMP3, RARRES1, RESF1, RFTN1, RHOB, RHOH, RNF34, RPS5, S100A7, SERF2, SERHL2, SERPINA3, SERPINB2, SERPINE2, SERPINF1, SH3GLB1, SH3TC1, SLC20A1, SLC29A1,
SLC30A1, SLC5A6, SMAD3, SMURF2, SMYD3, SNRPB, SPINK1, SPP1, SPR, STAC, STC1, STEAP3, STK38L, SUMO3, SYBU, TATDN2, TBC1D8, TBC1D9, TBCB, TBCD, TCL1A, TGFBI, THAP11, THBD, TIMP1,
TM4SF1, TMEM158, TOR1AIP1, TPSAB1, TPSB2, TSPAN7, TUBA1A, TYROBP, UPB1, UQCR11, VANGL1, YWHAH, YWHAQ, ZBTB18, ZDHHC6, ZFP36L2, ZNF532, ZNF552

Gene list: Thiamphenicol-Glycinate
